Set: PLD4
Species: Homo sapiens
Database: Harmonizome dataset CM4AI KOLF21J CRISPRi Gene Perturbation Atlas
Description: phospholipase D family, member 4.  (NCBI Entrez Gene Database, 122618)
Set type: gene perturbation
Association: gene-gene perturbation associations by differential expression of gene A following perturbation of gene B
Measurement: gene expression by RNA-seq

Increased expression (213):
PLA2G1B, NHLRC4, CORO6, GRIN2C, ADRA1B, TMPRSS12, TRIM55, EPHA5, PIGZ, CELA3A, CTAGE9, F2RL2, PLAAT2, PHOSPHO1, C22orf31, SPAG8, FAM167A, EPHA10, GSTT2, PTGS2, ALX1, PRODH2, SKOR1, AKR1C2, OR8A1,
RLBP1, SCN2B, ST6GALNAC1, FBXL8, TREM2, ASB15, SKOR2, SSMEM1, ASB10, RNF39, PTH, AVP, H2BC1, VSX1, CDK13, S100A1, DMAC2L, KCNE2, TDRD9, B3GALT2, NPR3, GCKR, GPR26, DIRAS2, HRG,
MYBPHL, PCDHGC4, PCDHGC3, GDF7, LRRC71, FGFBP1, C6, GSC, ARMS2, HNF1A, MS4A3, SMLR1, C20orf202, APOBEC3H, TEDDM1, PROZ, SAG, FMOD, ARL14EPL, PRR18, OR2L2, RAET1E, WEE2, GJA3, HLF,
GATA5, CD6, CD5, SRMS, OR2A25, PRKAG3, SH3TC1, GDF10, DMBX1, HTR3B, ANXA13, CAPN9, GGT5, ZNF175, FOXN4, SLC4A1, DCT, CRYBB2, CLDN34, OR56A4, MRLN, KCNK4, MYF6, IL17REL, ZP2,
CYP2D6, CFAP126, NUTM2D, NXF2B, SLITRK6, CIMAP1C, BPIFB4, IRF2-DT, FGG, SLC17A8, HK3, SAMD5, ZC3H12D, ILDR2, CATIP, ZCCHC12, IL40, MUC13, PCDHGA3, SIGLEC11, SIGIRR, KLHL40, ROM1, SLC34A3, CPN2,
FCAR, FAM246C, SLC34A1, CLEC18B, UTS2R, TGM1, CNGB1, PI16, ANXA8, IFITM10, ANGPTL6, MAJIN, OR14A2, OR52N5, ICAM2, PLA2G2D, FEV, CHRM1, FGF18, GOLGA8M, OR56B4, LAMP3, TMEM86A, OOSP4B, INSL4,
PEAR1, PCDHB14, TAF13, RASSF6, NUDT3, SYS1, RBBP5, TUBA1A, AP2A1, FAM86B2, TXLNA, EPHA3, JAZF1, ADM, PRUNE2, SUV39H1, USP20, NICOL1, RPS15, ISLR2, SPATA22, MCM7, ANKRD23, HRH2, SMC6,
DYNAP, RHAG, UGT1A8, HIKESHI, SAXO5, PPP1R3E, PDHB, AZIN1, KIF27, PFKM, ABCC4, ANAPC11, DOCK5, MOV10L1, CD86, RAD21L1, FBXW5, MUC19, SPAG6, ICAM5, MAPK8IP2, ERV3-1-ZNF117, MCUR1, BRD8, PDXDC1,
SDE2, PRUNE1, DCAF15, LIMK2, MEX3D, FOXO6, CTTN, FOXJ3, ZNF234, PRADC1, TMEM185B, ADAM22, PTPN11

Decreased expression (118):
- MAP3K4-AS1 (MAP3K4 antisense RNA 1)
- PKHD1L1 (PKHD1 like 1)
- ACAD11 (acyl-CoA dehydrogenase family member 11)
- GUCY2D (guanylate cyclase 2D, retinal)
- DNAJC11 (DnaJ heat shock protein family (Hsp40) member C11)
- RTBDN (retbindin)
- VCX3A (variable charge X-linked 3A)
- PRM1 (protamine 1)
- CIMIP4 (ciliary microtubule inner protein 4)
- S100A2 (S100 calcium binding protein A2)
- PDF (peptide deformylase, mitochondrial)
- IRX5 (iroquois homeobox 5)
- SOST (sclerostin)
- HIGD1C (HIG1 hypoxia inducible domain family member 1C)
- APOH (apolipoprotein H)
- G0S2 (G0/G1 switch 2)
- PPP1R3C (protein phosphatase 1 regulatory subunit 3C)
- GREM1 (gremlin 1, DAN family BMP antagonist)
- DDX4 (DEAD-box helicase 4)
- DDN (dendrin)
- GFRA3 (GDNF family receptor alpha 3)
- NFIX (nuclear factor I X)
- IP6K3 (inositol hexakisphosphate kinase 3)
- RLIG1 (RNA 5'-phosphate and 3'-OH ligase 1)
- NTRK1 (neurotrophic receptor tyrosine kinase 1)
- SLC38A3 (solute carrier family 38 member 3)
- ALDH3A1 (aldehyde dehydrogenase 3 family member A1)
- ERAS (ES cell expressed Ras)
- KLRF1 (killer cell lectin like receptor F1)
- PRR35 (proline rich 35)
- H4C14 (H4 clustered histone 14)
- FAM209A (family with sequence similarity 209 member A)
- CFAP141 (cilia and flagella associated protein 141)
- RBM24 (RNA binding motif protein 24)
- NPAP1 (nuclear pore associated protein 1)
- SYNDIG1L (synapse differentiation inducing 1 like)
- PPBP (pro-platelet basic protein)
- IL1A (interleukin 1 alpha)
- EXO5 (exonuclease 5)
- LMOD2 (leiomodin 2)
- INTS6 (integrator complex subunit 6)
- CDK6 (cyclin dependent kinase 6)
- PI4KB (phosphatidylinositol 4-kinase beta)
- EFNB3 (ephrin B3)
- DMTF1 (cyclin D binding myb like transcription factor 1)
- RDH12 (retinol dehydrogenase 12)
- MPHOSPH9 (M-phase phosphoprotein 9)
- LHCGR (luteinizing hormone/choriogonadotropin receptor)
- BTN1A1 (butyrophilin subfamily 1 member A1)
- SAMD10 (sterile alpha motif domain containing 10)
- ATP4A (ATPase H+/K+ transporting subunit alpha)
- RACK1 (receptor for activated C kinase 1)
- RPS25 (ribosomal protein S25)
- RBM47 (RNA binding motif protein 47)
- GABRB3 (gamma-aminobutyric acid type A receptor subunit beta3)
- SLC16A2 (solute carrier family 16 member 2)
- IMPA2 (inositol monophosphatase 2)
- PSENEN (presenilin enhancer, gamma-secretase subunit)
- RNASEK (ribonuclease K)
- CSNK1D (casein kinase 1 delta)
- MEGF10-DT (MEGF10 divergent transcript)
- DGCR6L (DiGeorge syndrome critical region gene 6 like)
- PRKD1 (protein kinase D1)
- C4orf50 (chromosome 4 open reading frame 50)
- PKLR (pyruvate kinase L/R)
- ADAMTS14 (ADAM metallopeptidase with thrombospondin type 1 motif 14)
- TMEM170B (transmembrane protein 170B)
- ALG9 (ALG9 alpha-1,2-mannosyltransferase)
- BIN1 (bridging integrator 1)
- CSF2RA (colony stimulating factor 2 receptor subunit alpha)
- C11orf65 (chromosome 11 open reading frame 65)
- TRABD2A (TraB domain containing 2A)
- KRTAP13-4 (keratin associated protein 13-4)
- BORA (BORA aurora kinase A activator)
- DDHD2 (DDHD domain containing 2)
- CCT6B (chaperonin containing TCP1 subunit 6B)
- GJB7 (gap junction protein beta 7)
- PHOSPHO2-KLHL23 (PHOSPHO2-KLHL23 readthrough)
- DLG4 (discs large MAGUK scaffold protein 4)
- ZNF551 (zinc finger protein 551)
- EQTN (equatorin)
- NHLH1 (nescient helix-loop-helix 1)
- ASMT (acetylserotonin O-methyltransferase)
- CCDC170 (coiled-coil domain containing 170)
- B4GALNT3 (beta-1,4-N-acetyl-galactosaminyltransferase 3)
- ZNF267 (zinc finger protein 267)
- BAAT (bile acid-CoA:amino acid N-acyltransferase)
- ALPK2 (alpha kinase 2)
- BIN2 (bridging integrator 2)
- OAF (out at first homolog)
- TMEM33 (transmembrane protein 33)
- HAL (histidine ammonia-lyase)
- ABR (ABR activator of RhoGEF and GTPase)
- TMEM65 (transmembrane protein 65)
- CFAP65 (cilia and flagella associated protein 65)
- HSPB6 (heat shock protein family B (small) member 6)
- TUBD1 (tubulin delta 1)
- RHBDD3 (rhomboid domain containing 3)
- SMIM18 (small integral membrane protein 18)
- GRK5 (G protein-coupled receptor kinase 5)
- ARF4 (ARF GTPase 4)
- SRBD1 (S1 RNA binding domain 1)
- CHEK1 (checkpoint kinase 1)
- COG8 (component of oligomeric golgi complex 8)
- SRRM5 (serine/arginine repetitive matrix 5)
- HYCC2 (hyccin PI4KA lipid kinase complex subunit 2)
- ADPRH (ADP-ribosylarginine hydrolase)
- BBOX1 (gamma-butyrobetaine hydroxylase 1)
- AP3D1 (adaptor related protein complex 3 subunit delta 1)
- TMEM167A (transmembrane protein 167A)
- TNFRSF10A (TNF receptor superfamily member 10a)
- ERVH48-1 (endogenous retrovirus group 48 member 1, envelope)
- EAPP (E2F associated phosphoprotein)
- C2orf68 (chromosome 2 open reading frame 68)
- SLC13A4 (solute carrier family 13 member 4)
- ZCCHC24 (zinc finger CCHC-type containing 24)
- ZSCAN29 (zinc finger and SCAN domain containing 29)
- KIAA1614 (KIAA1614)
